AF-60-GR11_0.01uM
Homo sapiens, Harmonizome dataset NIBR DRUG-seq U2OS MoA Box Gene Expression Profiles

Dose=0.01uM, 4-(4-Benzylphenylamino)-6-(2-morpholinoethylamino)-1,7-naphthyridine-3-carbonitrile, Tpl-2/Cot (MAP3K8) Kinase Inhibitors targeting MAP3K8 (Novartis, 11496376)

Link: https://pubchem.ncbi.nlm.nih.gov/compound/11496376
Set type: drug perturbation
Association: gene-drug perturbation associations by differential expression of gene following drug perturbation
Measurement: gene expression by RNA-seq

Increased expression (14):
- ENAM (enamelin)
- RPL32 (ribosomal protein L32)
- MYL6 (myosin light chain 6)
- PPDPF (pancreatic progenitor cell differentiation and proliferation factor)
- MYL2 (myosin light chain 2)
- MYL12B (myosin light chain 12B)
- IFI27L2 (interferon alpha inducible protein 27 like 2)
- RSL1D1 (ribosomal L1 domain containing 1)
- RPS16 (ribosomal protein S16)
- SNRPD2 (small nuclear ribonucleoprotein D2 polypeptide)
- DAD1 (defender against cell death 1)
- MRPL34 (mitochondrial ribosomal protein L34)
- NDUFS8 (NADH:ubiquinone oxidoreductase core subunit S8)
- NT5DC2 (5'-nucleotidase domain containing 2)

Decreased expression (9):
- CFLAR (CASP8 and FADD like apoptosis regulator)
- EPB41 (erythrocyte membrane protein band 4.1)
- TMEM9B (TMEM9 domain family member B)
- MTF2 (metal response element binding transcription factor 2)
- AKAP12 (A-kinase anchoring protein 12)
- RDX (radixin)
- CNNM3 (cyclin and CBS domain divalent metal cation transport mediator 3)
- FCSK (fucose kinase)
- MED21 (mediator complex subunit 21)
